Organism: Homo sapiens
Source: Enrichr library LINCS L1000 Chem Pert Consensus Sigs
Set type: genes differentially expressed after treatment with a drug or compound
Resource: https://maayanlab.cloud/sigcom-lincs/#/Download

Up-regulated or higher (248):
ABCB1, ABCG1, ABHD18, ABLIM1, ACAT1, ACKR3, ADAM28, ADAMTS1, ADAMTS5, ADH1B, ADH1C, ADIRF, AKIRIN1, AKR1B10, AKR1C1, AKR1C2, AKR1C4, AKT1, AMIGO2, ANXA5, APCS, AQP1, AREG, ARG1, AXL,
BAD, BAG5, BLNK, BTG1, C1QB, C5, C6, C7, C9, CAV2, CAVIN1, CCL19, CCL23, CD14, CDC20, CDO1, CEBPA, CEP57, CFD, CFH, CFHR4, CHIC2, CIAPIN1, CLEC3B, CLIC4,
CLU, CNN1, COG7, COPA, CORO1A, CPB2, CPE, CPS1, CPT1A, CRIP1, CRK, CRP, CSRP2, CST3, CSTA, CTBP2, CTPS1, CXCL5, CYB561, CYFIP2, CYP2C8, DDX39A, DFFA, DNAJB1, DNASE1L3,
DPYSL2, DPYSL3, EGR1, EIF1AY, EIF5A, ERG, EXOSC4, F12, FGL1, FLCN, FMO2, FMO3, FXYD1, FXYD6, G3BP1, GATA6, GC, GGH, GINS4, GLI2, GLIPR1, GOLT1B, GPR183, GPX1, GPX3,
GRAMD2B, GRB14, GSTA1, GTPBP8, GUCY1A1, GULP1, HDHD5, HEBP2, HGF, HIP1, HMGCS2, HMGN5, HNRNPAB, HPGD, HPR, HSPA1A, HSPB8, ID4, IFI27, IL18, IL33, IL6R, ISG20L2, ITGA7, ITM2A,
JAG1, JAM2, KCTD12, KDM5D, KRT7, KYNU, LGR4, LMCD1, LMO4, MAP7, MAPK1IP1L, MARCKS, MATN2, MBP, METRN, MFAP5, MGLL, MGST3, MKKS, MPO, MRPL19, MRPL28, MS4A6A, MT1F, MT1M,
MT1X, MYH11, NAAA, NETO2, NFKB2, NFKBIB, NME4, NOTCH2, NR4A1, NR4A2, PAWR, PBX1, PCK1, PGAM1, PHACTR2, PID1, PIP4K2C, PLPP3, PLTP, PON3, PPP1R14B, PPP1R3C, PRELP, PRG4, PRKAG2,
PROM1, PSMD2, PTGER4, PTH2R, PTS, RABAC1, RASSF2, RBBP5, RBKS, RBP4, RBPMS, RGS5, RIDA, RIOX2, RNASE3, RNASE6, RNF130, RPS4Y1, RRP8, S100P, SASH1, SCAF11, SCGB1D2, SCGB2A2, SEMA6A,
SERPINB2, SFRP1, SH3BP4, SIRPA, SLC12A2, SLC16A4, SLC1A1, SLC24A3, SLC26A2, SLC27A2, SNRPB, SORBS1, SPART, SPINK2, STAB1, TATDN2, TBC1D2B, TCF4, TENT5A, TES, TFF1, TGFBR3, TGIF2, THAP7, TLR4,
TMEM45A, TMEM47, TNFAIP8, TNFRSF21, TNFSF10, TNIP1, TOMM34, TOR1AIP1, TOX3, TSPAN12, TUBA1A, TXNDC9, TYROBP, UBE2G2, UGT2B15, UGT2B4, VAPB, VNN1, WWTR1, ZBTB20, ZKSCAN1, ZNF652, ZW10

Down-regulated or lower (239):
GSDMB, CEMIP, SFTPB, ZNF91, BEX1, CTSH, PCK2, CTNND1, ATF3, MAGED2, ACACA, GPRC5A, ARG2, PGGHG, RAB27A, CCNL1, AMPH, VDR, CD55, IFITM2, PIEZO2, ITGAE, COL11A1, CCL2, DLK1,
VSNL1, PKP4, TACSTD2, TFRC, R3HDM1, SERPINA1, SCML1, PTGS1, LIMA1, SLC25A36, GOLM1, EPB41L2, CA2, LRRN3, PPP3CB, NEU1, CTSK, MMP12, ATP6V1B2, SEZ6L2, CFI, PLAUR, ASNS, LEF1, FCGBP,
COPB2, SLC7A8, TPD52, SRPK2, HNRNPA3, CH25H, KLK6, WSB1, MUC5B, VEGFA, DPP4, CHI3L1, LCN2, LGALS2, CD74, ACSL5, SYNGR3, HSPA9, JUP, F13A1, NNAT, SUB1, SLC2A3, JUND, ASS1,
PTGS2, ITPR3, PEG10, TRAPPC3, GALNT12, COL6A1, CES2, LGR5, IFITM3, IGBP1, FTH1, NHERF1, CXCL8, GLO1, MEAF6, STC2, OSBPL3, RANBP9, MYBPC1, ZNF43, AGRN, COL1A1, SST, COL5A2, ZNF195,
ACSF2, RTF1, ENO2, FBXW7, PFKM, COL3A1, CD46, SUN1, CYP1B1, PCP4, OLFML2B, PLK2, RNF167, P2RX5, LOX, PPBP, MMP11, COL6A3, TMEM41B, PTX3, SNAP25, LY75, DNAJA3, HS2ST1, SORD,
KAZN, CDK5RAP3, DDIT3, CHD7, PDE4A, STX1A, TMC5, NLGN4X, SPRY2, GLUL, OGT, CITED1, TAF15, MKNK2, LY96, RIMBP2, VAMP8, COL1A2, C2CD5, SUPV3L1, ABCA2, CHST2, TARP, KDM6A, CA12,
CDKN2C, FBN2, HSPA8, CDH1, NLRP2, RBBP7, MXRA5, FN1, CXCL14, CASP10, WDTC1, ATP1A1, GAD1, NUSAP1, CHN2, RTN1, ANK2, ENOPH1, SIPA1L1, RAC2, NFATC3, DKK1, NPY, POLR1D, CAPN3,
ICAM1, PPP1R2, NPTX1, HLA-DOB, SCG2, TRIB2, ARPP19, NAMPT, PRKCA, HSDL2, ZDHHC11, TXNIP, MAPK6, ZNF432, COLGALT2, MDK, PPM1H, MSH2, G0S2, P4HA1, PRRG1, RCBTB2, CASK, FKBP9, PARP2,
ATAD2, UBQLN2, CDC42, S100B, PROS1, CAMK2N1, MARCKSL1, HK2, DNAJC6, IFITM1, MAOA, SEC14L1, MMP14, PPL, CHI3L2, TBC1D9, DHRS2, DIRAS2, PAX8, PCGF2, SIRT3, USP48, MAPK8IP3, PLXNA1, GJA1,
SLC17A7, TTC3, LCP1, AOC1, LAMC1, IL6ST, STMN2, HACD3, NELL2, ALOX5, PRAME, ZNF586, RAD23B, PLAAT4

Gene set: Bacampicilline
